CRCGN012_HEPG2_24H:K20
Homo sapiens, Harmonizome dataset Carcinogenome Chemical Perturbation Carcinogenicity Signatures

3,8-dimethyl-3h-imidazo[4,5-f]quinoxalin-2-ylamine 9.85 um perturbation at 24 h in HEPG2 (Carcinogenome)

Set type: small molecule perturbation
Association: gene-small molecule perturbation associations by differential expression of gene following small molecule perturbation
Measurement: gene expression by L1000 assay

Increased expression (25):
- PPARG (peroxisome proliferator activated receptor gamma)
- MAMLD1 (mastermind like domain containing 1)
- NOTCH1 (notch receptor 1)
- ATP11B (ATPase phospholipid transporting 11B (putative))
- GPER1 (G protein-coupled estrogen receptor 1)
- FPGS (folylpolyglutamate synthase)
- SLC75A1 (solute carrier family 75 member 1)
- HERC6 (HECT and RLD domain containing E3 ubiquitin protein ligase family member 6)
- CCNH (cyclin H)
- CHN1 (chimerin 1)
- MLLT11 (MLLT11 transcription factor 7 cofactor)
- ADGRE5 (adhesion G protein-coupled receptor E5)
- CDPF1 (cysteine rich DPF motif domain containing 1)
- CIAO3 (cytosolic iron-sulfur assembly component 3)
- EVL (Enah/Vasp-like)
- CCNF (cyclin F)
- ADRB2 (adrenoceptor beta 2)
- CCL2 (C-C motif chemokine ligand 2)
- GPATCH8 (G-patch domain containing 8)
- HSPA1A (heat shock protein family A (Hsp70) member 1A)
- MAPKAPK5 (MAPK activated protein kinase 5)
- BTK (Bruton tyrosine kinase)
- HEBP1 (heme binding protein 1)
- RRAGA (Ras related GTP binding A)
- TBP (TATA-box binding protein)

Decreased expression (26):
CCNB2 VAT1 USP6NL TUBB6 LOC124907782 TNFRSF21 CNDP2 PCCB MRPS16 LDHD ADI1 HMG20B DNAJA3 TES ANKRD10 THAP11 GDPD5 TARBP1 SLC7A5 GDF15 ST6GALNAC2 ARID5B CDKN1B GRB7 SFT2D2
ZW10
